Gene set: BRD-K41895714_AS-605240_A375_24_h_0.04_um
Species: Homo sapiens
Database: Harmonizome dataset LINCS L1000 CMAP Signatures of Differentially Expressed Genes for Small Molecules
Set type: small molecule perturbation
Association: gene-small molecule associations by differential expression of gene following small molecule perturbation
Measurement: gene expression by L1000 assay

Increased expression (95):
RABGAP1L, IKZF1, TRIM22, SOX2, MAGED2, ANXA4, TNFSF10, CRYAB, CDKN1B, MAGEA3, DCN, TSPAN31, YPEL5, GPM6B, AKR1C1, CFI, TPP1, MAGED1, PTPRC, CTSK, C1RL, ORAI3, PBLD, STK38, 1060P11.3,
SERPINF1, ALDH1A1, DKK3, HLA-DPA1, TMT1A, QPRT, FAM117A, SLC67A1, ABCC5, PDCD4, SULT1A2, PLEKHB1, NUPR1, PLAAT4, AKR1C3, SULT1A1, VAV3, GOLGA8H, CFH, SH3BGRL, CYFIP2, ADD3, SLC6A8, PDGFC, PROM1,
H2BC5, NEU1, HLA-DMA, BDH2, ACKR3, PYCARD, CFB, VCAN, PRUNE2, FKBP1B, MVP, NIPSNAP2, MEF2C, ABCA8, ST6GALNAC2, PDGFD, SKAP2, HLA-E, PBXIP1, DGLUCY, MTSS1, RABAC1, HLA-DPB1, SPON2, VPS13C,
ADAM10, HMGN3, APOD, GPNMB, GSTA4, ATF3, SPATA20, PTGER4, CTSO, MYLIP, HLA-DRB1, WIPI1, FEZ1, CELF2, HLA-DRA, PNRC1, PIR, CX3CR1, RHOBTB1, MINDY1

Decreased expression (96):
- TBX3 (T-box transcription factor 3)
- STX1A (syntaxin 1A)
- FABP5 (fatty acid binding protein 5)
- LIF (LIF interleukin 6 family cytokine)
- DUSP4 (dual specificity phosphatase 4)
- BCAR3 (BCAR3 adaptor protein, NSP family member)
- RIMBP2 (RIMS binding protein 2)
- GAL (galanin and GMAP prepropeptide)
- NOP16 (NOP16 nucleolar protein)
- CD24 (CD24 molecule)
- NRP1 (neuropilin 1)
- SPRY4 (sprouty RTK signaling antagonist 4)
- COL6A1 (collagen type VI alpha 1 chain)
- UCK2 (uridine-cytidine kinase 2)
- RRM2 (ribonucleotide reductase regulatory subunit M2)
- ASPH (aspartate beta-hydroxylase)
- TMEM158 (transmembrane protein 158)
- UPP1 (uridine phosphorylase 1)
- DTL (denticleless E3 ubiquitin protein ligase adapter)
- TGM2 (transglutaminase 2)
- CDC6 (cell division cycle 6)
- MCM4 (minichromosome maintenance complex component 4)
- COL4A1 (collagen type IV alpha 1 chain)
- ACTN1 (actinin alpha 1)
- CDC25A (cell division cycle 25A)
- FN1 (fibronectin 1)
- PHLDA1 (pleckstrin homology like domain family A member 1)
- DCBLD2 (discoidin, CUB and LCCL domain containing 2)
- FOSL1 (FOS like 1, AP-1 transcription factor subunit)
- SOX9 (SRY-box transcription factor 9)
- PPAT (phosphoribosyl pyrophosphate amidotransferase)
- NOP56 (NOP56 ribonucleoprotein)
- SCEL (sciellin)
- SERPINB5 (serpin family B member 5)
- CEMIP2 (cell migration inducing hyaluronidase 2)
- KRT18 (keratin 18)
- MCM10 (minichromosome maintenance 10 replication initiation factor)
- SFN (stratifin)
- S100A9 (S100 calcium binding protein A9)
- SLC16A3 (solute carrier family 16 member 3)
- G0S2 (G0/G1 switch 2)
- SLCO4A1 (solute carrier organic anion transporter family member 4A1)
- COL4A2 (collagen type IV alpha 2 chain)
- TLR4 (toll like receptor 4)
- GATA3 (GATA binding protein 3)
- MICAL2 (microtubule associated monooxygenase, calponin and LIM domain containing 2)
- MRTO4 (MRT4 homolog, ribosome maturation factor)
- CD55 (CD55 molecule (Cromer blood group))
- CTSZ (cathepsin Z)
- HES1 (hes family bHLH transcription factor 1)
- DSP (desmoplakin)
- DLK1 (delta like non-canonical Notch ligand 1)
- FJX1 (four-jointed box kinase 1)
- PNP (purine nucleoside phosphorylase)
- LRP8 (LDL receptor related protein 8)
- HMGA1 (high mobility group AT-hook 1)
- POLE2 (DNA polymerase epsilon 2, accessory subunit)
- GINS2 (GINS complex subunit 2)
- PODXL (podocalyxin like)
- DKK1 (dickkopf Wnt signaling pathway inhibitor 1)
- ENC1 (ectodermal-neural cortex 1)
- CDCA4 (cell division cycle associated 4)
- IGFBP3 (insulin like growth factor binding protein 3)
- ATAD2 (ATPase family AAA domain containing 2)
- TACSTD2 (tumor associated calcium signal transducer 2)
- SPINK5 (serine peptidase inhibitor Kazal type 5)
- SRGN (serglycin)
- KCNN4 (potassium calcium-activated channel subfamily N member 4)
- ARG1 (arginase 1)
- POLR1G (RNA polymerase I subunit G)
- IER3 (immediate early response 3)
- EXO1 (exonuclease 1)
- SYNCRIP (synaptotagmin binding cytoplasmic RNA interacting protein)
- PHLDA2 (pleckstrin homology like domain family A member 2)
- COTL1 (coactosin like F-actin binding protein 1)
- RRS1 (regulator of ribosome synthesis 1)
- HJURP (Holliday junction recognition protein)
- EPHA2 (EPH receptor A2)
- CST6 (cystatin E/M)
- GPRC5A (G protein-coupled receptor class C group 5 member A)
- MMP1 (matrix metallopeptidase 1)
- NRGN (neurogranin)
- NET1 (neuroepithelial cell transforming 1)
- MUC5B (mucin 5B, oligomeric mucus/gel-forming)
- MMP9 (matrix metallopeptidase 9)
- SLC20A1 (solute carrier family 20 member 1)
- MYC (MYC proto-oncogene, bHLH transcription factor)
- RCC1 (regulator of chromosome condensation 1)
- CCND1 (cyclin D1)
- BOP1 (BOP1 ribosomal biogenesis factor)
- AMD1 (adenosylmethionine decarboxylase 1)
- SOX11 (SRY-box transcription factor 11)
- S100A2 (S100 calcium binding protein A2)
- RRP12 (ribosomal RNA processing 12 homolog)
- CHGB (chromogranin B)
- PLAUR (plasminogen activator, urokinase receptor)
